Regenerative Landscape Organoids Bulk GSE147134 2
Mus musculus, Enrichr library RNAseq Automatic GEO Signatures Mouse

Study: GSE147134
Set type: genes differentially expressed between conditions of a GEO RNA-seq study

Up-regulated or higher (250):
Rasgef1b, Ppp3ca, Jdp2, Nmt2, Osbpl3, Unc13d, Ccdc112, Adgre5, Ier3, Gsn, Dennd10, Cbfa2t3, Tgfbr2, Rmdn2, Sbno2, Krt27, Unc5b, Ly6g6c, Grb10, Macf1, Nab1, Capn2, Slc12a4, Foxq1, Sgcb,
Traf4, Lamc2, Tinagl1, Mtmr9, B4galt2, Mdfic, Plec, Npc1, Dpp6, Osbpl5, Scyl1, Nipa1, Atp6v0a4, Spire1, Myo9b, Fcho1, Dsg3, Frmd6, Pacsin3, Osbpl8, Als2cl, Calu, Mcub, Rcan3, Btbd10,
Ttc39a, Ap1s3, Rnf208, Endod1, Tspo, Cdk17, 2310034G01Rik, Tsc22d1, Agpat4, Lamc1, Lmna, Rdh10, Arhgap10, Pkp1, Tusc3, Entr1, Inf2, Runx2, Reep5, Il6ra, Serp2, Pea15a, Dusp7, Phf10, Niban2,
Phlda1, Map3k3, Actr10, Btc, Nek8, Arl2bp, Tmem154, Nrip3, Plscr3, Socs6, Gyg1, Prkab1, Spry2, Exoc6b, Pias3, Slc44a2, Habp4, Ap3m2, Tmem125, Gk, Cep170b, Atl3, Insyn1, Ehd2, RP24-560O24.2,
Zdhhc18, Gatad1, Glis2, Klc2, Cwh43, Arhgap22, Mtcl1, Gpr137b, Map7d1, Slc17a9, 6430548M08Rik, Sav1, Far1, Ovol2, Lrrc8d, Mtmr10, Epha4, Rnf39, Ctsl, Rnh1, Ralgapb, Antxr2, Septin8, Micall1, Flnb,
BC022687, Rmnd5b, Sipa1, Gpt2, Bicd2, Gm2a, Pygo2, Hdac7, Ubash3b, Cars1, Sbsn, Sema3c, Lypd6b, Slc7a3, Ppl, Fer, Rab11fip4, Ly6e, Glrp1, Arpc5l, Hif1a, Vangl1, Sox21, Lancl3, Emp1,
Itga6, Cnot12, Ncoa3, Cyth2, Ripk3, Socs1, Artn, Chst14, Cgnl1, Sh3kbp1, Shb, Scarb2, Shtn1, Klc3, Samd4b, Tincr, Slc6a9, Eogt, Kctd9, Phka1, Plin2, Flrt3, Ptpn9, Gm15280, Sertad1,
Gipc1, Sh3pxd2a, Sack1h, Celsr1, Cobll1, Vps37b, Amotl1, Cdr2l, Smurf1, Smox, Trim16, H2ac25, Grhl1, Dynap, Atxn10, Rin1, Sema4b, Slc22a15, Ggh, Tnrc18, Arid5a, Parp3, Tlcd3a, Slc25a40, Tmem123,
Camsap2, Phldb2, Ppp1r13l, Cyp1b1, Slc43a3, Vezt, Tbc1d2, Pgs1, Nek7, Cers3, Socs5, Ankrd27, Wdr47, Anxa6, Snx12, Ocrl, Ttl, Leprotl1, Peds1, Smad2, Mprip, Eml2, Plau, Mfsd6, Vill,
Hyal1, Ngf, Epn3, Nt5c2, Bin1, Kcnk7, Myo1c, Fam241a, Ric8a, Cd55, Map6, Slc35e4, Mgat4b, Psph, Atp6v0b, Acsbg1, RP23-328F3.4, Clcf1, Adcy4, Uap1l1, Rab27b, Suox, Map4k5, Eaf1, Tnfrsf12a

Down-regulated or lower (250):
Lrig1 Syde2 Slc39a14 Ddi2 Cox19 Cotl1 Etfbkmt Pgcka1 Adh5 Pgap4 Agmat Kcnf1 Hes6 Tst Txnrd2 Dio1 Pisd Mxra7 Slc18b1 Nfatc3 Galk1 Slc12a8 Mcoln2 Mtmr7 Tfrc
Fads2 Ifi27l2b Prr5 Mob3b Mlxipl Cenpv Cldn15 Sec16b Tspan3 Dipk2a Pigr Casp1 Lta4h Pkdcc Il15ra Akap7 Trpm2 Tgif2 Clca3b Uaca Heg1 Ifi30 Greb1 Tert Cdx1
Cebpa Tnfrsf11a Rasa4 Cd38 Mmp20 Uqcc6 Psmb10 Scn2b Tle6 Myb Smoc2 Clic6 Ky Fbln1 Cyp2c55 Ttyh2 Mrps31 Mylk3 Pde1b Myrf Eif4b Mapt Cfb Hopx Dnah8
Canx Gkn3 Dennd5b Cers4 Dll1 Tnfsf13b Mlec Dgkg Hook1 Dcbld1 Nr1i2 Hydin Tmem171 Jaml Slc16a12 Tprkb Lrat Man1a Rpn2 Abcb1a Acp3 Ckb Irf8 Fam117b Ccl28
Abl1 Aldh1b1 Clip2 Far2 RP23-316L10.2 Rtn4rl1 Tle3 Etv6 Prdx6 Fzd7 Ldb3 Tmem176b Lcp1 Acss1 Afap1l1 Atp1b1 Ces2a Fam234b Lgals2 Lzts3 Nadk2 Ccnjl Bcl11b Barx2 Pdxk
Tgm2 Nfkb1 Gstm5 B3glct Mycl Plcl2 Aqp1 Glipr2 Foxp1 Epcam Lnx1 Tm4sf5 Lypd8 Scml4 Sypl1 Nid2 Dennd2b P2ry6 Nuak2 Plcb3 Lrp4 Bdh1 Csrp2 Tmem182 Trim27
Insc Creg1 Napepld Dnajc22 Unc5cl Smbd1 Arhgef38 Ccdc117 Kcnk10 Ifitm2 Ephb4 Trim2 Vegfc Tmprss4 Pgap3 Sdhd Matn2 Serinc3 Tmt1b Add3 Npas2 Erap1 Myrfl Timm21 Galnt12
Slc39a8 Slc16a13 Ddc Tinag As3mt Nectin1 Hnf1a Lyve1 Spata13 Slc22a1 C2cd3 Itga1 Ggact Tmem97 Abhd14a Mtus1 Rwdd2b Nod1 Dgkz Eml4 Irag1 Ivns1abp Tnnt1 Calml4 Sox6
Fkbp11 BC021891 Gucy2c Gpam Pgap6 Cps1 Abhd11 Slc5a9 Oat Bri3bp Tlk1 Grb7 Pycr3 Ppa2 Engase Ndufs2 Pde5a Adcy6 Muc13 Herc3 Rhobtb3 Poglut3 Gpr35 Pkig Anks4b
Sptssa Gvin5 Nipsnap1 Vdr Dhrs4 Nlrp6 S100g Chdh Ssx2ip Aldh5a1 Fads1 Mnx1 Slc23a4 Sord Ganab Ppip5k2 Tmem238l Clrn3 Glrx Prkg2 Ppp1r14d Slc25a15 Tm4sf20 Gimd1 Rcbtb1
